Gene set: fluorouracil homo sapiens gpl550 mcf-7 gds1627 chdir
Species: Homo sapiens
Database: Enrichr library Drug Perturbations from GEO 2014
Study: GDS1627
Set type: genes differentially expressed after treatment with a drug or compound
Resource: http://www.ncbi.nlm.nih.gov/geo/

Up-regulated or higher (34):
HPRT1 USP18 RNF2 AJ227871 AW511174 NADK RPS6KA4 U00945 CCNL2 IGES DUSP7 CDK1 IFIH1 HNRNPA2B1 NARS2 CCNB1 AK024126 TBC1D20 GABARAP HSP90AA1 UBD SNORA64 GAPDH 17422 11362
MTHFS Y10511 CSNK2A1 AF009304 RNU2-2 POU4F1 Z36811 RETREG2 HCLS1

Down-regulated or lower (34):
- ADAM9 (ADAM metallopeptidase domain 9)
- AK022839
- AK024898
- AP1S2 (adaptor related protein complex 1 subunit sigma 2)
- CD59 (CD59 molecule (CD59 blood group))
- CEP104 (centrosomal protein 104)
- CHMP1B (charged multivesicular body protein 1B)
- CYFIP2 (cytoplasmic FMR1 interacting protein 2)
- D16914
- DUSP4 (dual specificity phosphatase 4)
- EBP (EBP cholestenol delta-isomerase)
- EDN2 (endothelin 2)
- EIF4G2 (eukaryotic translation initiation factor 4 gamma 2)
- ELOA (elongin A)
- FPR2 (formyl peptide receptor 2)
- GTF2IRD1 (GTF2I repeat domain containing 1)
- ID3 (inhibitor of DNA binding 3)
- JUP (junction plakoglobin)
- KLF4 (KLF transcription factor 4)
- LINC00865 (long independently transcribed non-coding RNA 865)
- LRIG1 (leucine rich repeats and immunoglobulin like domains 1)
- MIR22HG (MIR22 host gene)
- PTEN (phosphatase and tensin homolog)
- RBL2 (RB transcriptional corepressor like 2)
- SAMD4B (sterile alpha motif domain containing 4B)
- SFPQ (splicing factor proline and glutamine rich)
- TIPRL (TOR signaling pathway regulator)
- TMEM248 (transmembrane protein 248)
- TP53I3 (tumor protein p53 inducible protein 3)
- TRAFD1 (TRAF-type zinc finger domain containing 1)
- TSC22D1 (TSC22 domain family member 1)
- Y16704
- Z36780
- ZMIZ2 (zinc finger MIZ-type containing 2)
